Organism: Homo sapiens
Source: Enrichr library LINCS L1000 Chem Pert
Set type: genes differentially expressed after treatment with a drug or compound
Resource: https://clue.io/

Up-regulated or higher (55):
MAGED1, MEF2C, SCGB2A1, NKX3-1, GHR, NNMT, SCGB2A2, STXBP2, SCGB1D2, RARRES1, CLSTN2, SYNCRIP, MOXD1, SFRP1, SORBS1, APOD, TFPI2, ADH1B, PPP1R1A, C1S, REEP1, FLRT2, DDX3Y, CKM, ADAMTS1,
PDLIM3, CAPN1, VDAC1, HSPB8, CAP2, PLAAT4, FHL1, ELL2, TNFSF10, C1R, CXCL9, TTN, TMOD1, PRKAR2B, UGCG, RPS11, NPY1R, MB, YWHAE, RRP12, CD52, KLHL41, LTF, GSDME, RPS4Y1,
MYL1, IGFBP6, PLA2G2A, DES, H1-2

Down-regulated or lower (27):
ACTA2, CD24, CDA, CDH11, COL11A1, COL9A3, DLK1, DSG2, DSP, EIF5A, EPCAM, FGFR2, FNDC3B, HIC2, KCTD12, KRT19, MFAP2, MMP7, PEG10, PNMA8A, PRKCD, PSPH, SFN, SORL1, VCAN,
ZFP36L2, ZNF652

Gene set: LJP009 MCF7 24H-D-4476-3.33
